Lipoic acid_NCI-H460
Homo sapiens, Harmonizome dataset Tahoe Therapeutics Tahoe 100M Perturbation Atlas

Lipoic acid perturbation in NCI-H460 cell line (Tahoe Therapeutics)

Set type: drug perturbation
Association: gene-drug perturbation associations by differential expression of gene following drug perturbation
Measurement: gene expression by RNA-seq

Increased expression (100):
PM20D1, DST, COL8A1, PDE4D, MAML3, CDH11, ZSWIM6, PDE10A, EFNA5, CTIF, COL4A6, KYNU, INTS6, SMOC1, NT5C2, GRAMD1B, MDM2, GDA, DNER, PRKN, COL5A2, FMNL2, WWTR1, BCAR3, SPTBN1,
DYNC1H1, SPOCK1, DOCK4, SLF1, PRELID2, SRGAP1, NHS, PTPRM, SORBS2, ARHGAP29, BDNF, MBD5, TBC1D8, CREB3L2, HERC4, ANTXR1, MALT1, EEF1A1, ADARB1, DOCK5, HSPA5, PCBP2, SLC2A13, DCBLD2, AP1S3,
CTBP2, DNMBP, ASCC3, CLTC, MPP2, ATXN7, PTEN, IMMP2L, DISP1, MARCHF1, COL4A5, RPS2, RAD51B, GLCCI1, SCARA5, RPH3AL, MMAB, PTPN14, GLRX, MSN, NCOR2, TGFBR1, TEAD1, NPM1, PLEKHA5,
CTSC, ATP2A2, GPC6, HUWE1, SLC44A1, OGT, TOP1, PRKAA2, GPRC5A, PUM2, HEATR1, HYOU1, SPTAN1, FLNB, NRIP1, BBS9, AKAP13, MOSMO, PYGB, ZFAND3, DPY19L1, RNF145, CUL3, CSNK1A1, CARD16

Decreased expression (100):
- CD55 (CD55 molecule (Cromer blood group))
- FN1 (fibronectin 1)
- NAMPT (nicotinamide phosphoribosyltransferase)
- CYP1B1 (cytochrome P450 family 1 subfamily B member 1)
- VIM (vimentin)
- PTMA (prothymosin alpha)
- TPT1 (tumor protein, translationally-controlled 1)
- GAPDH (glyceraldehyde-3-phosphate dehydrogenase)
- ZC3HAV1 (zinc finger CCCH-type containing, antiviral 1)
- TMSB10 (thymosin beta 10)
- RPLP1 (ribosomal protein lateral stalk subunit P1)
- RASSF8 (Ras association domain family member 8)
- NCOA7 (nuclear receptor coactivator 7)
- RPS24 (ribosomal protein S24)
- SOX4 (SRY-box transcription factor 4)
- MYOF (myoferlin)
- INHBA (inhibin subunit beta A)
- IL6 (interleukin 6)
- RPL35A (ribosomal protein L35a)
- RPS6 (ribosomal protein S6)
- ADAMTS6 (ADAM metallopeptidase with thrombospondin type 1 motif 6)
- DPP10 (dipeptidyl peptidase like 10)
- TFPI2 (tissue factor pathway inhibitor 2)
- NAP1L1 (nucleosome assembly protein 1 like 1)
- PGK1 (phosphoglycerate kinase 1)
- IFIH1 (interferon induced with helicase C domain 1)
- BASP1 (brain abundant membrane attached signal protein 1)
- CD109 (CD109 molecule)
- WARS1 (tryptophanyl-tRNA synthetase 1)
- CDH13 (cadherin 13)
- SEMA3A (semaphorin 3A)
- TNFAIP3 (TNF alpha induced protein 3)
- S100A6 (S100 calcium binding protein A6)
- STC1 (stanniocalcin 1)
- HLA-B (major histocompatibility complex, class I, B)
- TM4SF1 (transmembrane 4 L six family member 1)
- SPAG9 (sperm associated antigen 9)
- RBMS3 (RNA binding motif single stranded interacting protein 3)
- CANX (calnexin)
- IER3 (immediate early response 3)
- CTSL (cathepsin L)
- ABL2 (ABL proto-oncogene 2, non-receptor tyrosine kinase)
- SMYD3 (SET and MYND domain containing 3)
- CXCL8 (C-X-C motif chemokine ligand 8)
- RPLP0 (ribosomal protein lateral stalk subunit P0)
- KPNB1 (karyopherin subunit beta 1)
- PCBP3 (poly(rC) binding protein 3)
- ELL2 (elongation factor for RNA polymerase II 2)
- B2M (beta-2-microglobulin)
- TMX4 (thioredoxin related transmembrane protein 4)
- GNAS (GNAS complex locus)
- HSP90AB1 (heat shock protein 90 alpha family class B member 1)
- RPS27A (ribosomal protein S27a)
- HSP90B1 (heat shock protein 90 beta family member 1)
- LOC102724023 (glutamine amidotransferase class 1 domain containing 3B)
- NUCKS1 (nuclear casein kinase and cyclin dependent kinase substrate 1)
- RPL26 (ribosomal protein L26)
- NR4A2 (nuclear receptor subfamily 4 group A member 2)
- S100A10 (S100 calcium binding protein A10)
- RPL19 (ribosomal protein L19)
- FTL (ferritin light chain)
- IFIT3 (interferon induced protein with tetratricopeptide repeats 3)
- PTGR1 (prostaglandin reductase 1)
- HLA-A (major histocompatibility complex, class I, A)
- SERPINB2 (serpin family B member 2)
- RPL38 (ribosomal protein L38)
- NCKAP5 (NCK associated protein 5)
- TMSB4X (thymosin beta 4 X-linked)
- VDAC1 (voltage dependent anion channel 1)
- IGFBP3 (insulin like growth factor binding protein 3)
- RPL7A (ribosomal protein L7a)
- OSMR (oncostatin M receptor)
- RPL12 (ribosomal protein L12)
- CNOT2 (CCR4-NOT transcription complex subunit 2)
- P4HA1 (prolyl 4-hydroxylase subunit alpha 1)
- ENO1 (enolase 1)
- ESM1 (endothelial cell specific molecule 1)
- PDE3A (phosphodiesterase 3A)
- DDIT4 (DNA damage inducible transcript 4)
- ASPH (aspartate beta-hydroxylase)
- AKR1C1 (aldo-keto reductase family 1 member C1)
- SERPINE2 (serpin family E member 2)
- SLC16A6 (solute carrier family 16 member 6)
- RPL37A (ribosomal protein L37a)
- TGFBI (transforming growth factor beta induced)
- RPL34 (ribosomal protein L34)
- TPM4 (tropomyosin 4)
- OASL (2'-5'-oligoadenylate synthetase like)
- BMERB1 (bMERB domain containing 1)
- RPL31 (ribosomal protein L31)
- SCN3A (sodium voltage-gated channel alpha subunit 3)
- WSB1 (WD repeat and SOCS box containing 1)
- ABLIM1 (actin binding LIM protein 1)
- ZMYND8 (zinc finger MYND-type containing 8)
- PRSS23 (serine protease 23)
- RPL36A (ribosomal protein L36a)
- ACTG1 (actin gamma 1)
- DDX60 (DExD/H-box helicase 60)
- RPL9 (ribosomal protein L9)
- KDM3A (lysine demethylase 3A)
